Organism: Homo sapiens
Source: Harmonizome dataset Carcinogenome Chemical Perturbation Carcinogenicity Signatures
Set type: small molecule perturbation
Association: gene-small molecule perturbation associations by differential expression of gene following small molecule perturbation
Measurement: gene expression by L1000 assay

Increased expression (14):
SPAG4 USP6NL ADGRE5 STAP2 IKBKE MELK SMARCD2 PLPP2 LSM7 HEATR3 TECR NOSIP CCL21 PLXDC2

Decreased expression (18):
- TNIP1 (TNFAIP3 interacting protein 1)
- HSPA8 (heat shock protein family A (Hsp70) member 8)
- C2CD5 (C2 calcium dependent domain containing 5)
- NPDC1 (neural proliferation, differentiation and control 1)
- CLSTN2 (calsyntenin 2)
- HSP90AB1 (heat shock protein 90 alpha family class B member 1)
- CD83 (CD83 molecule)
- ETNK1 (ethanolamine kinase 1)
- OMD (osteomodulin)
- SELE (selectin E)
- TSG101 (tumor susceptibility 101)
- ATP6V1B1 (ATPase H+ transporting V1 subunit B1)
- IRF7 (interferon regulatory factor 7)
- FBXO21 (F-box protein 21)
- POLG2 (DNA polymerase gamma 2, accessory subunit)
- ALDH7A1 (aldehyde dehydrogenase 7 family member A1)
- AOC1 (amine oxidase copper containing 1)
- CCL3L3 (C-C motif chemokine ligand 3 like 3)

Set: CRCGN015_MCF10A.WT.HP_24H:I02
benzyl-alcohol 33.32 um perturbation at 24 h in MCF10A.WT.HP (Carcinogenome)
